DDX1 (DataSet_04_063)
Homo sapiens, KnockTF

Method: differential expression after knockdown or knockout of a transcription factor or cofactor; direction is not given

Most changed genes, in the source's order (500):
HOMER2, COL10A1, CD274, KNDC1, SCAMP5, TNS3, ADCY10, SLCO3A1, OSM, BACE2, PROX1, MYH11, NPY1R, RUNX3, RSPH1, TG, MCTP1, FBLIM1, GPC5, DUOX1, RNF135, CDK15, SLC25A48, ADRA1D, FRY,
H2AB3, NLRP4, ZNF556, CCL27, COL16A1, SCUBE2, THSD4, DDX60, LIAT1, DMGDH, SIPA1L2, CABLES1, SEPTIN14, ADAMTS9, PTGER4, CACNB4, ENPP1, DTX4, CACNA1A, MARVELD3, EYS, SLC7A7, ATP6V1C2, ABLIM1, APC2,
DUOX2, ZNF214, ZNF470, NKD1, FBN3, HDC, GBP4, CHST15, TNFSF12, TAS2R31, PMFBP1, NEDD9, PLA2G2C, LOC100240735, TNFRSF25, CARNS1, PRUNE2, MCHR1, CR2, ABCG4, SATB1, GPR183, IL11, SP5, ADAM32,
RIPK3, RSAD2, CCNB3, PROM2, SLC26A9, SH3PXD2B, ENAH, GJA4, ST8SIA5, KLHL29, PRRG3, CCNJL, CDYL2, ARHGEF33, SERPINC1, DNAJA4, H3C6, DDX1, B4GALT6, TRIM73, ESR1, NLRP7, TTC39C, PHOSPHO1, RIC3,
KLKB1, MRPL30, C12orf75, CSDC2, MASP2, ELF3, FCGBP, ZNF836, MT1G, CACNA2D4, CCL2, GAS7, CELF4, HOXA3, PDE4D, SOX4, EPHB2, MYCBPAP, ADAMTS17, TNFRSF11A, CLVS2, APOA2, REPS2, TBC1D3B, ADAP2,
ZNF541, MAT1A, ARHGEF9, EFCAB5, C2orf78, TMEM207, LOC100129138, ANKRD33, STK31, EVI2B, STAT4, OXCT2, RASSF8, ZNF22-AS1, ULBP3, ARMCX1, NRXN2, ATP1A2, ADAM28, NGEF, MFNG, SGCG, WWC1, SYNE1, SYT14,
ABHD1, KLHL10, ISX, LOC93432, LIPC, PRSS38, CXCL1, GPX5, ZFHX2, GNAO1, NLRP3, ADAM22, FAS, CD101, HAVCR2, ETNK2, GJB7, CT47B1, RIMBP3, EGR3, SUSD4, TMEM40, MFAP3L, UPK1B, ALDH1L1,
SH2B2, IL18R1, IGDCC4, PLCD4, LRRC36, SERPINF2, WDR49, PEDS1-UBE2V1, CORIN, GJA1, LRP4, FCRLA, CCR3, TNFSF10, FBXO15, GRAMD1B, ARHGAP10, LIF, ALPK3, CFAP157, ADCY1, CSPG4, PSORS1C1, FMN1, PYY,
BAAT, TNNC1, CLMN, NCR3, RNASE4, TMEM140, MUC4, IGFBP3, PNPLA1, ZNF837, RAD9B, CRYBA2, KCNMA1, ACOXL, FREY1, TNFRSF6B, TMEM184A, IFFO2, DTNB, EPAS1, WNT16, TTC22, MGLL, GIMAP6, DNMT3L,
ATP6V0D2, DRD2, NKPD1, OCLN, MT1H, PDLIM2, GALNT3, SH2D1A, ZNF676, NOTCH3, JAK3, OLFM3, CGN, ILDR1, TEKT5, ADAMTS20, CCDC87, COL28A1, CAPNS2, AMIGO3, PRSS36, HCST, MIR130B, ITIH4, ABCC6P2,
HTR1D, RUNDC3A, MAN1C1, CHRNA2, PCOLCE2, TRIM67, KLRC3, ABR, C16orf86, SLC25A34, RNF183, FAM170B, FOXD3, BIRC7, GDF2, SLC24A2, LYPD5, SAMD9L, GBX2, ZNF345, MYO1A, FCRLB, FPR3, SUSD2, FGD1,
FGL1, BCHE, NR4A3, HOXC13, PALLD, CDH15, TSSK4, SYTL5, CACNA1B, PSD3, IGFN1, SGMS2, OPN1MW2, FUT3, UNC5C, SLIT1, ASCL1, ZNF223, ZNF540, CAPS2, BMP4, SYNPO2L, LGI4, CTNNA2, SEPTIN4,
ZNF610, PBX1, ADAT3, VNN2, SLC41A2, CILP2, HPSE, TDRD6, SLAMF6, ABCB11, SLC6A4, LENG9, SPRR2F, LRRC70, DCN, DUSP15, MNX1, STOX1, RASL11A, FHL1, DGKG, NID2, YWHAH-AS1, KCTD14, SLFN13,
C2, ZNF439, GJA5, NKD2, H3C13, GGN, PADI4, TMEM125, MYT1, SNORA71C, P4HA3, ANKAR, LGALS4, GHRL, COL3A1, CTHRC1, TDRD5, H2AC19, DDX43, TGFB2, RELB, KLF12, EPB41L4A, DDAH1, FBXO32,
DNAAF8, SCN3B, ZMAT1, KIF4B, IGF1, IL2RB, PHLDA1, BDH1, S100A10, DNAH10, SMARCA1, TSPAN18, IKZF2, EYA1, ARC, ITGAM, PI16, SLC38A3, OTOF, BIRC3, ZNF404, APOC2, ACVRL1, BTNL8, ATP13A4,
KCNMB4, TPPP, ODAD3, IRGM, COL21A1, OR2T8, CORT, CLCN4, LRP2, NKAIN1, HHLA2, ZNF534, YPEL2, CYP4F3, ZNF221, ADAMTS10, APOL3, LDOC1, SPEF2, B3GNT6, MOBP, WFS1, ALOX12, INHBE, PCYT1B,
HAS1, EMX1, MYO1G, RASGEF1B, NR3C2, PRTG, KRT27, FAM107B, LRRC24, FERMT2, CLIP3, ZNF773, SPOCK2, ACOT2, LRRN3, GTF2A1L, CD24, NXF2, F8, SOCS1, OTOP2, PARP10, CDKL5, CGB1, ECHDC2,
ACVR1C, SNRPN, SLC35E4, TFPI2, PRDM1, NAV2, ABCC3, CCR7, MAPK10, MS4A4A, TUBA3E, MTSS1, PCDH9, ABHD14A-ACY1, LGR6, MOV10L1, TAMALIN, FAAH2, TTC39B, LGALS3BP, PPP2R2C, ATP8B1, PCSK5, KCNK6, TRIM9,
ISM2, CUBN, GABRR2, PCDH12, IGFBP5, SARDH, ATP8A1, DNAAF11, ERN2, DSC1, LRIG1, GPR174, SLC5A12, ZBTB8A, JAML, ZC3H11D, ALCAM, COX7B2, HAP1, ZNF843, SH2D4B, SYNM, GOLGA8G, DNAH2, GPR173,
ZNF829, C3orf70, NCCRP1, SERPINB2, KRT222, LY75-CD302, ESRG, DACH1, MT1X, ITGA7, DHH, ANKRD24, EGR1, PLVAP, GNG4, GRIN3B, PRDM11, CHRD, CCL3L3, IFT27, FSTL5, ISG20, ATP10D, B3GALT4, PDP1
